Organism: Homo sapiens
Source: Enrichr library LINCS L1000 Chem Pert
Set type: genes differentially expressed after treatment with a drug or compound
Resource: https://clue.io/

Up-regulated or higher (69):
ACD ADAP1 AKAP13 ALDH7A1 ALG8 ATG4A BSPRY BTF3 BTF3P11 C5 CCDC25 CCDC85B CCL25 CCNC CCND2 CDC14B CDV3 CEP104 CEP76 CHML COCH CPD CRELD2 DBH DCAF11
DICER1 ELAC2 FBXO9 FN1 FPGS FSD1 GAPDH GPATCH1 HSP90B1 HSPH1 HUNK HUS1 IGF1R IGHM INF2 ING1 KLHL26 LAMC3 LDLRAP1 LILRB3 LRPAP1 MAP4K4 MVB12B NPRL3 NR0B2
NREP PSMD10 PTK2B PTMA PTPRF PTPRJ RELB RFX1 SLC27A3 SOS2 SOX4 SQLE TAF1A TRIM13 UBE2C UCP3 ULK2 XK ZNF586

Down-regulated or lower (37):
- BAHCC1 (BAH domain and coiled-coil containing 1)
- ATF7IP (activating transcription factor 7 interacting protein)
- BTF3 (basic transcription factor 3)
- SPEN (spen family transcriptional repressor)
- TNFRSF4 (TNF receptor superfamily member 4)
- CACNA1I (calcium voltage-gated channel subunit alpha1 I)
- TSPAN4 (tetraspanin 4)
- NOSIP (nitric oxide synthase interacting protein)
- CAPN1 (calpain 1)
- ACO2 (aconitase 2)
- CAPRIN1 (cell cycle associated protein 1)
- GNA11 (G protein subunit alpha 11)
- ACSL1 (acyl-CoA synthetase long chain family member 1)
- CDK19 (cyclin dependent kinase 19)
- APOC4 (apolipoprotein C4)
- ARB2A (ARB2 cotranscriptional regulator A)
- CPS1-IT1 (CPS1 intronic transcript 1)
- ACBD3 (acyl-CoA binding domain containing 3)
- CCL22 (C-C motif chemokine ligand 22)
- CD58 (CD58 molecule)
- CCND3 (cyclin D3)
- CYP4F3 (cytochrome P450 family 4 subfamily F member 3)
- XBP1 (X-box binding protein 1)
- ARTN (artemin)
- PLSCR1 (phospholipid scramblase 1)
- ARF4 (ARF GTPase 4)
- ANGPT2 (angiopoietin 2)
- B3GAT1 (beta-1,3-glucuronyltransferase 1)
- ESRRA (estrogen related receptor alpha)
- CDKN1C (cyclin dependent kinase inhibitor 1C)
- NOTCH1 (notch receptor 1)
- DRD1 (dopamine receptor D1)
- CBFA2T2 (CBFA2/RUNX1 partner transcriptional co-repressor 2)
- GRM7 (glutamate metabotropic receptor 7)
- NMT1 (N-myristoyltransferase 1)
- CACNB1 (calcium voltage-gated channel auxiliary subunit beta 1)
- ASB4 (ankyrin repeat and SOCS box containing 4)

Gene set: CPC008 A549 6H-ncgc00182362-01-10.0
